Gene list: BRD-K19687926_lapatinib_SKBR3_24_h_0.37_um
Species: Homo sapiens
Database: Harmonizome dataset LINCS L1000 CMAP Signatures of Differentially Expressed Genes for Small Molecules
Set type: small molecule perturbation
Association: gene-small molecule associations by differential expression of gene following small molecule perturbation
Measurement: gene expression by L1000 assay

Increased expression (75):
- TXNL4B (thioredoxin like 4B)
- LCN2 (lipocalin 2)
- TFF3 (trefoil factor 3)
- OXTR (oxytocin receptor)
- XBP1 (X-box binding protein 1)
- MECOM (MDS1 and EVI1 complex locus)
- MUC1 (mucin 1, cell surface associated)
- TXNIP (thioredoxin interacting protein)
- ARL6IP5 (ARF like GTPase 6 interacting protein 5)
- BIK (BCL2 interacting killer)
- TNIP1 (TNFAIP3 interacting protein 1)
- ERBB3 (erb-b2 receptor tyrosine kinase 3)
- KLHDC2 (kelch domain containing 2)
- KAT6B (lysine acetyltransferase 6B)
- NIBAN1 (niban apoptosis regulator 1)
- COMT (catechol-O-methyltransferase)
- CLDN10 (claudin 10)
- FRMD4B (FERM domain containing 4B)
- TSC22D3 (TSC22 domain family member 3)
- SECISBP2L (SECIS binding protein 2 like)
- FHL1 (four and a half LIM domains 1)
- MVP (major vault protein)
- PACSIN2 (protein kinase C and casein kinase substrate in neurons 2)
- PRSS8 (serine protease 8)
- CPD (carboxypeptidase D)
- TNFSF10 (TNF superfamily member 10)
- SNAP23 (synaptosome associated protein 23)
- ABCG1 (ATP binding cassette subfamily G member 1)
- UCP2 (uncoupling protein 2)
- CCNG2 (cyclin G2)
- GPR137B (G protein-coupled receptor 137B)
- SCYL3 (SCY1 like pseudokinase 3)
- CLU (clusterin)
- TRPM4 (transient receptor potential cation channel subfamily M member 4)
- CD9 (CD9 molecule)
- MGLL (monoglyceride lipase)
- NMRK1 (nicotinamide riboside kinase 1)
- VPS28 (VPS28 subunit of ESCRT-I)
- 1060P11.3
- LRIG1 (leucine rich repeats and immunoglobulin like domains 1)
- MDK (midkine)
- SAT1 (spermidine/spermine N1-acetyltransferase 1)
- CRISP3 (cysteine rich secretory protein 3)
- GRB7 (growth factor receptor bound protein 7)
- LRRC17 (leucine rich repeat containing 17)
- TFPI2 (tissue factor pathway inhibitor 2)
- MLPH (melanophilin)
- SPDEF (SAM pointed domain containing ETS transcription factor)
- HES1 (hes family bHLH transcription factor 1)
- S100P (S100 calcium binding protein P)
- HP (haptoglobin)
- CAPN1 (calpain 1)
- PIK3IP1 (phosphoinositide-3-kinase interacting protein 1)
- PCMTD2 (protein-L-isoaspartate (D-aspartate) O-methyltransferase domain containing 2)
- RTN2 (reticulon 2)
- MME (membrane metalloendopeptidase)
- PBXIP1 (PBX homeobox interacting protein 1)
- SLC35E2B (solute carrier family 35 member E2B)
- FABP4 (fatty acid binding protein 4)
- ORAI3 (ORAI calcium release-activated calcium modulator 3)
- KLHDC10 (kelch domain containing 10)
- MB (myoglobin)
- SLC39A6 (solute carrier family 39 member 6)
- SH3BGRL (SH3 domain binding glutamate rich protein like)
- NT5E (5'-nucleotidase ecto)
- CEACAM6 (CEA cell adhesion molecule 6)
- ELF3 (E74 like ETS transcription factor 3)
- CAMK2N1 (calcium/calmodulin dependent protein kinase II inhibitor 1)
- HBP1 (HMG-box transcription factor 1)
- CD59 (CD59 molecule (CD59 blood group))
- TMC5 (transmembrane channel like 5)
- CD55 (CD55 molecule (Cromer blood group))
- WFDC2 (WAP four-disulfide core domain 2)
- TCN1 (transcobalamin 1)
- DEPTOR (DEP domain containing MTOR interacting protein)

Decreased expression (72):
RRM2, ASNS, HMGB3, EBP, COTL1, AMD1, MELK, CDC25A, KPNA2, TRIP13, UBE2C, BST2, GLIPR1, IGKC, AKR1C3, CXCL8, FEN1, IRF8, GINS1, BIRC5, RANBP1, THBS2, PLK1, AKR1B10, MYBL2,
HLA-DQA1, CDCA3, E2F2, CCNA2, UBE2S, CDC42, PBK, PRC1, JPT1, CCNF, CXADR, MYLK, ZWINT, POSTN, CKS1B, H4C3, TMPO, ANP32E, CKLF, MAD2L1, TUBB4B, ENO1, GAL, AGT, DKK1,
CDKN3, TMEM97, SLC16A1, IGLV3-19, KRT5, H2AX, CCN1, CDC20, LMNB2, CEP55, CDK1, CCNE2, PTGDS, RFC4, EIF5A, MCM10, CKS2, ACOT7, AURKA, KIF20A, CDC6, MICAL2
